Organism: Homo sapiens
Source: Enrichr library LINCS L1000 Chem Pert
Set type: genes differentially expressed after treatment with a drug or compound
Resource: https://clue.io/

Up-regulated or higher (64):
- CCDC81 (coiled-coil domain containing 81)
- RENBP (renin binding protein)
- PRPF18 (pre-mRNA processing factor 18)
- PTK2B (protein tyrosine kinase 2 beta)
- CLCNKB (chloride voltage-gated channel Kb)
- CIB2 (calcium and integrin binding family member 2)
- WASHC3 (WASH complex subunit 3)
- STX1A (syntaxin 1A)
- APOBEC3G (apolipoprotein B mRNA editing enzyme catalytic subunit 3G)
- CASP1 (caspase 1)
- DNTTIP2 (deoxynucleotidyltransferase terminal interacting protein 2)
- XK (X-linked Kx blood group antigen, Kell and VPS13A binding protein)
- ITGBL1 (integrin subunit beta like 1)
- ZWILCH (zwilch kinetochore protein)
- DIMT1 (DIM1 rRNA methyltransferase and ribosome maturation factor)
- NOTCH1 (notch receptor 1)
- GJB3 (gap junction protein beta 3)
- GTF2H2B (general transcription factor IIH subunit 2B (pseudogene))
- GRM4 (glutamate metabotropic receptor 4)
- CCND2 (cyclin D2)
- TRIM13 (tripartite motif containing 13)
- GRID2 (glutamate ionotropic receptor delta type subunit 2)
- UBQLN2 (ubiquilin 2)
- PCM1 (pericentriolar material 1)
- EIF4B (eukaryotic translation initiation factor 4B)
- COL4A3 (collagen type IV alpha 3 chain)
- BATF (basic leucine zipper ATF-like transcription factor)
- ZNF407 (zinc finger protein 407)
- MSX1 (msh homeobox 1)
- SMC1A (structural maintenance of chromosomes 1A)
- TCERG1 (transcription elongation regulator 1)
- TAX1BP1 (Tax1 binding protein 1)
- PRDX3 (peroxiredoxin 3)
- MVB12B (multivesicular body subunit 12B)
- RBM15B (RNA binding motif protein 15B)
- DSG2 (desmoglein 2)
- NAXD (NAD(P)HX dehydratase)
- ALDH3A2 (aldehyde dehydrogenase 3 family member A2)
- CBLL1 (Cbl proto-oncogene like 1)
- ADH5 (alcohol dehydrogenase 5 (class III), chi polypeptide)
- ALDH18A1 (aldehyde dehydrogenase 18 family member A1)
- CLPX (caseinolytic mitochondrial matrix peptidase chaperone subunit X)
- HEY1 (hes related family bHLH transcription factor with YRPW motif 1)
- BMP15 (bone morphogenetic protein 15)
- LAMP2 (lysosome associated membrane protein 2)
- DR1 (down-regulator of transcription 1)
- RSU1 (Ras suppressor protein 1)
- LDLRAP1 (low density lipoprotein receptor adaptor protein 1)
- ASRGL1 (asparaginase and isoaspartyl peptidase 1)
- FPGS (folylpolyglutamate synthase)
- HSD17B11 (hydroxysteroid 17-beta dehydrogenase 11)
- CA14 (carbonic anhydrase 14)
- CTBP2 (C-terminal binding protein 2)
- RPAIN (RPA interacting protein)
- ANK1 (ankyrin 1)
- IL22RA1 (interleukin 22 receptor subunit alpha 1)
- B9D2 (B9 domain containing 2)
- FRMPD1 (FERM and PDZ domain containing 1)
- HUS1 (HUS1 checkpoint clamp component)
- AAK1 (AP2 associated kinase 1)
- JUN (Jun proto-oncogene, AP-1 transcription factor subunit)
- PRRC2A (proline rich coiled-coil 2A)
- C2CD5 (C2 calcium dependent domain containing 5)
- DICER1 (dicer 1, ribonuclease III)

Down-regulated or lower (68):
ABCA2, ACRV1, ACSBG1, ADI1, AFM, AGAP2, AK2, ALOX5AP, ALX3, ASIC2, B4GALT1, BAHCC1, BBIP1, CA4, CACNA1I, CASKIN2, CCL19, CD163, CD44, CDC5L, CDH2, CFLAR, CLN5, CLSTN1, CPOX,
CRB1, CRYGB, CRYGC, CSPG4, DLGAP1, DPT, GATA3, GJD2, GNAI3, HDAC6, HOXA10, HSPA13, IKBKB, IL6ST, KCNK7, KIFBP, KTN1, LHFPL6, LINC01565, LONP2, PDE4DIP, POLR1HASP, PPIL2, PPP2R5D, PRKACA,
QTGAL, RAB11FIP2, RAB3GAP2, RBMS1, S100A13, SBSPON, SMNDC1, SQOR, TNFRSF4, URI1, ZNF839, ZNF84, ZNF93, ZNHIT1, ZNRF4, ZP2, ZPBP, ZRSR2

Set: CPC006 LOVO 6H-hki-272-10.0
